Gene list: Delphinidin
Species: Homo sapiens
Database: Enrichr library LINCS L1000 Chem Pert Consensus Sigs
Set type: genes differentially expressed after treatment with a drug or compound
Resource: https://maayanlab.cloud/sigcom-lincs/#/Download

Up-regulated or higher (248):
ABCB1, ADAMTS5, ADAT1, ADGRG1, ADGRG6, ADO, AKR7A3, ALAS2, ALDH1A1, ALDH1A2, AMPH, AQP1, ARC, ARHGAP32, ARMCX2, ASPN, ASRGL1, ATP11B, ATP6V1D, AURKB, BAG3, BCHE, BEX3, BTBD3, C3,
CACNB2, CASP10, CCL21, CCN1, CD55, CD93, CDC20, CDCA4, CFI, CHI3L1, CHST2, CLDN10, CLDN3, CLDN5, COL2A1, COL4A5, COPS7A, COQ8A, CORO1A, CSGALNACT1, CTR9, CTSE, CTSL, CUX1, CXCL14,
CXCL2, DCHS1, DDX21, DEFB1, DIRAS3, DNAJB6, DNAJC12, DNAJC15, DUOX2, DUSP5, DYNLL1, EDNRA, EEF1A2, EFR3A, EGR1, EGR3, EIF1AY, EIF3F, EMP2, ENOPH1, ENPP1, EPHB2, EPS8, ERC1, ESD,
ESR1, FABP7, FAXDC2, FGFR1, FUT8, GADD45A, GNA11, GREM1, GRK5, GULP1, HBD, HEBP1, HERPUD1, HHEX, HLA-DQA1, HLA-DRA, HLA-DRB1, HNMT, HOPX, HSD17B11, HSPA1A, HSPH1, ICAM2, ID1, IER2,
IL13RA1, IMPDH2, IRF7, JCHAIN, KCNJ15, KCNJ16, KCTD14, KDM3A, KDM5A, KDM5D, KDSR, KIF3B, KLF10, LAMA3, LAP3, LCN2, LITAF, LMO2, LY96, LYPLA1, LYZ, MAN2A1, MAOB, MBOAT7, MCM6,
MCUB, MCUR1, METRN, MGLL, MICB, MITF, MMP1, MMP10, MMP11, MMP12, MMP7, MMRN1, MOAP1, MRPL12, MRPL15, MSRA, MTUS1, MXRA5, MYBL2, MYH10, MZB1, NELFCD, NKX2-2, NPTX1, NR2F2,
NT5E, NUSAP1, OLFM1, ORC1, OXTR, P2RY14, PARVA, PCLAF, PCM1, PDGFD, PDGFRL, PDLIM1, PDPK1, PDZK1IP1, PIP5K1B, PLAAT3, PLK2, PMP22, POSTN, POU2AF1, PPBP, PPIC, PPIF, PRAME, PRKAR1A,
PROM1, PTER, PTGER3, PTN, PTPRD, PTTG1IP, RAPGEF2, RARRES2, RBM4, REG3A, RGS10, RGS16, RGS17, RGS4, RGS5, RNF128, RPL13, RPS5, SALL1, SASH1, SCG5, SCGB2A1, SEL1L3, SELENOP, SEMA5A,
SERPINB2, SFRP4, SFTPA2, SIRT3, SLC19A1, SLC24A3, SLC25A5, SLC34A2, SLC38A2, SLC5A6, SLC6A14, SMAD1, SNAP25, SNCA, SOCS1, SPARCL1, SPINK1, SPTLC1, STIP1, TACC1, TBX3, TCN1, TFF1, TFPI, TFPI2,
TIMM22, TLK2, TM4SF1, TNFRSF17, TNFSF10, TNXB, TRAP1, TRIM8, TSEN34, TSPAN12, TSPAN4, TXLNA, TXNDC9, UBR7, VPS35, VSNL1, VTCN1, VWF, WWOX, XYLT1, ZBTB38, ZKSCAN1, ZMIZ1

Down-regulated or lower (245):
ABCA8, ABCC3, ABCC5, ACKR3, ADAM12, ADIRF, AEBP1, AGTR1, AHNAK, AHR, AK1, AKR1B1, ALDH3A2, ANPEP, AOC1, AOPEP, ARFGAP3, ARG2, ARHGEF4, ARL4A, ARNT2, ATF4, ATXN10, AUTS2, AZGP1,
BASP1, BEX1, BID, BIK, BIRC3, C1QB, C7, CALD1, CAPN2, CASP2, CBR3, CCDC88A, CCL13, CCL2, CCNA1, CD163, CD44, CD52, CD9, CDC42, CDH1, CEACAM1, CEACAM6, CEBPG, CELSR1,
CERK, CHP1, CHST15, CLEC7A, CMPK1, COCH, COXFA4L2, CPB1, CREG1, CRELD2, CRYBG1, CSRP2, CST7, CSTA, CTSW, CXCL10, CXCL11, CYTL1, DAAM2, DACT1, DCT, DES, DGKA, DHRS3, DHRS7,
DKK1, DPM3, DPYSL2, DSE, DUSP1, EFEMP1, EIF5, ENPP4, EPB41L4B, EPCAM, EPHA3, ERBB4, EREG, ETHE1, EXT1, F3, FBLN1, FCGR2C, FGFR3, FHL1, FKBP5, FLG, FST, FUBP1, FXYD3,
GBP1, GNMT, GPM6B, GPX2, GRB7, GSR, GSTA4, GSTP1, GSTT2, HILPDA, HK3, HLA-C, HLA-F, HMGCS1, HMGCS2, HOXC6, HSPG2, IDE, IDI1, IL10RA, IL2RG, ITGB4, ITGBL1, IVNS1ABP, JAG1,
KIF1B, KIF5C, KRT14, LAMP5, LEF1, LIG1, LOX, LRRC8B, LTF, MAP2K1, MAPKAPK5, MAST2, MFAP2, MN1, MOK, MPO, MS4A4A, MSMB, MSMO1, MT2A, MTF2, MYO1B, NAV2, NBPF10, NELL2,
NFATC3, NKX3-1, NOTCH2, NRN1, NT5DC2, NUPR1, P4HA1, PARP6, PCTP, PDGFA, PDIA3, PDK3, PEA15, PEG10, PENK, PID1, PLXNA1, PLXNB2, PNMA2, PNN, POLB, PPP2R3C, PRG2, PRSS21, PSAT1,
PSMB8, PSTPIP2, PTGER4, PTGES, PTPRC, PYCR1, RAB31, RABAC1, RAG1, RCN1, S100A10, S100A4, S100A6, S100P, SAP30, SELE, SERINC5, SERPINA7, SERPINE1, SFN, SLC1A1, SLC4A7, SLC6A8, SLC7A5, SLCO1B3,
SLIT3, SOX11, SOX9, SPAG1, SPAG7, SPEN, SPINT2, SRC, SRRM2, SSBP2, STAC, STC2, STK10, STXBP2, SYBU, SYNC, TACSTD2, TAGLN2, TBC1D31, TCEA2, TECR, THBS1, TMEM45A, TMEM47, TOX3,
TPD52L1, TPM2, TRAF1, TSPAN8, TSPO, TUBA4A, TUBB6, TYMP, UBA1, UGT2B4, VOPP1, WASF2, WIF1, XPNPEP1, YWHAQ, ZBED4, ZEB2, ZFP36L1, ZNF32, ZNF395
